Gene set: WDR4
Species: Homo sapiens
Database: Harmonizome dataset CM4AI KOLF21J CRISPRi Gene Perturbation Atlas
Description: WD repeat domain 4. This gene encodes a member of the WD repeat protein family. WD repeats are minimally conserved regions of approximately 40 amino acids typically bracketed by gly-his and trp-asp (GH-WD), which may facilitate formation of heterotrimeric or multiprotein complexes. Members of this family are involved in a variety of cellular processes, including cell cycle progression, signal transduction, apoptosis, and gene regulation. This gene is excluded as a candidate for a form of nonsyndromic deafness (DFNB10), but is still a candidate for other disorders mapped to 21q22.3 as well as for the development of Down syndrome phenotypes. Alternatively spliced transcript variants have been found for this gene. [provided by RefSeq, May 2012] (NCBI Entrez Gene Database, 10785)
Set type: gene perturbation
Association: gene-gene perturbation associations by differential expression of gene A following perturbation of gene B
Measurement: gene expression by RNA-seq

Increased expression (251):
RASSF10, NCKAP1L, ABCG4, BHLHE40, NOTUM, USP50, TMEM72, PRSS36, TRIM47, LGR5, NAA11, ARSI, C11orf87, TNFAIP6, PEAR1, UMOD, OSR2, TINCR, KCNJ9, SLC22A13, FETUB, GRIA2, SPINT3, ANKRD34A, OR8S1,
MPZ, TMEM184A, NPR3, WFDC13, AREG, DBH, OR6B1, IRX4, PASD1, NEUROD2, GALNT5, GRM6, SNAI2, FAM81B, LGALS2, GALR3, CPLX4, C21orf140, ITIH6, ITIH2, LVRN, CFAP53, TP53INP2, PRSS22, MMP19,
SLC35G6, SPMIP11, OR51M1, PARVG, LTF, VCX3B, C9, RGS22, NPFF, GDF10, OVOL3, DMBX1, SRGN, MYORG, LORICRIN, LITAFD, CPNE8-AS1, IRF2-DT, CFAP97D2, RAMACL, H4C12, HNRNPA1L3, FYB2, LHFPL7, CFAP107,
C1orf162, MEX3A, CFAP74, ZACN, NYAP2, CHADL, SLC6A2, NPPB, IGFL3, CELF3, MUC2, DCAF4L1, FOLR1, MYT1L, FER1L6, WNT11, TNFRSF19, CLDN5, CFAP99, PCDHB12, RHOXF2, KLHL31, ACOT1, LIPJ, SCPPPQ1,
FOXA1, C1orf105, A3GALT2, ZSCAN4, NOG, ZNF703, MAN2A2, SIGLEC15, EXTL1, TESPA1, BTNL2, GABRR1, OR5B2, CMTM5, PLA2G4E, QRFP, GABRD, KRT17, IFI35, FBXO39, GP1BB, SPTBN5, C11orf96, AQP7, PTPN20,
CHIT1, C20orf144, CATIP, COL6A5, KLK11, FAM209A, CAGE1, DES, SPEF1, PSKH2, ARR3, TSLP, RBM24, APOBEC2, HPX, ABTB1, C11orf16, C16orf78, IL36R, PATE4, GALNT15, PTPN7, CLCNKA, TMEM45B, BIN2,
LMX1B, CD80, CNR1, BCAS1, ITPKA, SMPD1, GPNMB, A1CF, POU5F2, EIF4E1B, PDK4, ZNF831, PPP1R3A, TGM3, TGM1, NELL1, ST18, CPN2, GCM2, PPEF2, EPO, CARD9, SERPINB4, TBC1D28, KLHDC1,
CSNK1A1L, TSPAN19, MYADML2, FITM1, CBFA2T3, GH1, ACER2, SRXN1, CD248, FAM3B, LEPROTL1, PDPN, MT1M, HSPA1A, CEP76, PFAS, ARRDC4, DNAAF9, RADX, DYNLT5, CPNE5, ANK1, ZNF417, AFF4, DNAJC14,
ENTPD1, YKT6, KLHL34, ERP44, NGFR, FAM186B, TRIM52, TAF6, NOL7, AMBP, CPOX, DCAF15, ZNF688, CES3, FAM167B, SLC49A3, PHLDA3, TMEM62, PLEKHA7, CCDC88C, B3GALNT1, SERGEF, EYA1, SHROOM2, FZD2,
MTRES1, ZNF385C, NFATC3, NDUFB10, DPEP1, ESPL1, CENPU, SH3BGRL3, NDUFAF3, FBXO7, RPN1, FRAS1, WIPF2, RAB21, FSCN1, CCL2, RP9, NAIP, SH2D3A, GALNS, CSGALNACT2, KRTDAP, CLK1, MRPL54, TESK1,
CAPN2

Decreased expression (125):
- OXCT2 (3-oxoacid CoA-transferase 2)
- SCARF1 (scavenger receptor class F member 1)
- WDR4 (WDR4 tRNA N7-guanosine methyltransferase non-catalytic subunit)
- BCL2L10 (BCL2 like 10)
- FOSL2 (FOS like 2, AP-1 transcription factor subunit)
- BTN2A1 (butyrophilin subfamily 2 member A1)
- ZNF527 (zinc finger protein 527)
- GUCY1A2 (guanylate cyclase 1 soluble subunit alpha 2)
- SLA2 (Src like adaptor 2)
- RIOX2 (ribosomal oxygenase 2)
- FBN1 (fibrillin 1)
- KLF7 (KLF transcription factor 7)
- CAPN14 (calpain 14)
- ABCG8 (ATP binding cassette subfamily G member 8)
- ZBTB16 (zinc finger and BTB domain containing 16)
- NAGPA (N-acetylglucosamine-1-phosphodiester alpha-N-acetylglucosaminidase)
- IRGM (immunity related GTPase M)
- FZD1 (frizzled class receptor 1)
- CYP4Z1 (cytochrome P450 family 4 subfamily Z member 1)
- RDH12 (retinol dehydrogenase 12)
- PTGER4 (prostaglandin E receptor 4)
- TMEM121 (transmembrane protein 121)
- DIO1 (iodothyronine deiodinase 1)
- VCX (variable charge X-linked)
- SPAM1 (sperm adhesion molecule 1)
- COLEC10 (collectin subfamily member 10)
- FGF4 (fibroblast growth factor 4)
- SLC6A3 (solute carrier family 6 member 3)
- HORMAD2 (HORMA domain containing 2)
- FAM153A (family with sequence similarity 153 member A)
- PADI3 (peptidyl arginine deiminase 3)
- NHLH1 (nescient helix-loop-helix 1)
- LECT2 (leukocyte cell derived chemotaxin 2)
- LYG1 (lysozyme g1)
- FAM186A (family with sequence similarity 186 member A)
- DND1 (DND microRNA-mediated repression inhibitor 1)
- SPEF2 (sperm flagellar and cilia associated 2)
- SERPINI2 (serpin family I member 2)
- APOBEC3H (apolipoprotein B mRNA editing enzyme catalytic subunit 3H)
- ADAM12 (ADAM metallopeptidase domain 12)
- PATL2 (PAT1 homolog 2)
- KLK5 (kallikrein related peptidase 5)
- OPRM1 (opioid receptor mu 1)
- P2RX1 (purinergic receptor P2X 1)
- KISS1 (KiSS-1 metastasis suppressor)
- XKRX (XK related X-linked)
- TRIM58 (tripartite motif containing 58)
- CA12 (carbonic anhydrase 12)
- FEZ2 (fasciculation and elongation protein zeta 2)
- RFLNB (refilin B)
- SLC25A26 (solute carrier family 25 member 26)
- PELI2 (pellino E3 ubiquitin protein ligase family member 2)
- NBPF3 (NBPF member 3)
- IDUA (alpha-L-iduronidase)
- KANTR (KANTR integral membrane protein)
- MED20 (mediator complex subunit 20)
- JMY (junction mediating and regulatory protein, p53 cofactor)
- HMGB3 (high mobility group box 3)
- MIMS2 (mitochondrial inner membrane structural 2)
- PANK4 (pantothenate kinase 4 (inactive))
- TMEM240 (transmembrane protein 240)
- OPLAH (5-oxoprolinase, ATP-hydrolysing)
- GADD45B (growth arrest and DNA damage inducible beta)
- ERF (ETS2 repressor factor)
- TMEM14A (transmembrane protein 14A)
- EPHA1 (EPH receptor A1)
- LRRC4B (leucine rich repeat containing 4B)
- H3C8 (H3 clustered histone 8)
- SEC13 (SEC13 homolog, nuclear pore and COPII component)
- H2AC12 (H2A clustered histone 12)
- MEPCE (methylphosphate capping enzyme)
- MSS51 (MSS51 mitochondrial translational activator)
- MXRA8 (matrix remodeling associated 8)
- EBLN2 (endogenous Bornavirus like nucleoprotein 2)
- CBX3 (chromobox 3)
- IRAK3 (interleukin 1 receptor associated kinase 3)
- DPF1 (double PHD fingers 1)
- NAE1 (NEDD8 activating enzyme E1 subunit 1)
- TRIM59 (tripartite motif containing 59)
- PGP (phosphoglycolate phosphatase)
- BTBD9 (BTB domain containing 9)
- SLC7A11 (solute carrier family 7 member 11)
- STAM (signal transducing adaptor molecule)
- ETV3 (ETS variant transcription factor 3)
- PGCKA1 (PDCD10 and GCKIII kinases associated 1)
- CAB39 (calcium binding protein 39)
- DKC1 (dyskerin pseudouridine synthase 1)
- KBTBD12 (kelch repeat and BTB domain containing 12)
- IGFBP3 (insulin like growth factor binding protein 3)
- GRID1 (glutamate ionotropic receptor delta type subunit 1)
- C11orf52 (chromosome 11 open reading frame 52)
- KIFC2 (kinesin family member C2)
- HDAC1 (histone deacetylase 1)
- DRG1 (developmentally regulated GTP binding protein 1)
- ACER3 (alkaline ceramidase 3)
- FBXO48 (F-box protein 48)
- CHST13 (carbohydrate sulfotransferase 13)
- SLC16A7 (solute carrier family 16 member 7)
- ARRDC3 (arrestin domain containing 3)
- PDHX (pyruvate dehydrogenase complex component X)
- YDJC (YdjC chitooligosaccharide deacetylase homolog)
- TMEM265 (transmembrane protein 265)
- ACTN4 (actinin alpha 4)
- ARL6 (ARF like GTPase 6)
- PLK4 (polo like kinase 4)
- PHETA1 (PH domain containing endocytic trafficking adaptor 1)
- CFAP44 (cilia and flagella associated protein 44)
- PNKP (polynucleotide kinase 3'-phosphatase)
- NRTN (neurturin)
- COQ2 (coenzyme Q2, polyprenyltransferase)
- SPTLC2 (serine palmitoyltransferase long chain base subunit 2)
- UVRAG (UV radiation resistance associated)
- SIPA1L1 (signal induced proliferation associated 1 like 1)
- CBR4 (carbonyl reductase 4)
- SPR (sepiapterin reductase)
- PIP4K2A (phosphatidylinositol-5-phosphate 4-kinase type 2 alpha)
- DNAJA1 (DnaJ heat shock protein family (Hsp40) member A1)
- RNASEK (ribonuclease K)
- METTL15 (methyltransferase 15, mitochondrial 12S rRNA N4-cytidine)
- DNAJC7 (DnaJ heat shock protein family (Hsp40) member C7)
- BSCL2 (BSCL2 lipid droplet biogenesis associated, seipin)
- NNAT (neuronatin)
- OSER1 (oxidative stress responsive serine rich 1)
- DBR1 (debranching RNA lariats 1)
- UPP1 (uridine phosphorylase 1)
